Organism: Homo sapiens
Source: Harmonizome dataset CMAP Signatures of Differentially Expressed Genes for Small Molecules
Set type: small molecule perturbation
Association: gene-small molecule associations by differential expression of gene following small molecule perturbation
Measurement: gene expression by microarray

Increased expression (98):
VCX2, SAGE1, MYCN, ATP1B4, TMEM144, H2AJ, NRF1, FXYD3, MTARC1, MORC1, ZNF814, EPN2, MEFV, ROR2, NRG2, PIGO, PTGER3, SPRR2B, AP4S1, NTRK1, ONECUT1, TFAP2B, DCX, CYP4F11, APOE,
WNT7A, MYH3, UNC93A, SULT2A1, LIMD2, AFF2, RIPPLY3, CFP, LAMP1, LOC730101, DGKI, POU6F2, CDH10, NTN1, RTL8A, FARP1, SPOCK3, SIX2, PHF24, DCN, SPSB1, SLC7A8, FER, CLCN7, ZNF280B,
FGF17, RHBG, PDE4B, ZNF528, TNFRSF9, MAP2K7, KLF5, TYRO3, ITGA8, CMAHP, GABARAPL1, CLIP4, PRB4, ATXN2L, PDE4A, FBP1, FSD1, BTD, FOXO1, PTCRA, FCMR, TAT, BORCS6, MTSS1, ARAP1,
TUBA4B, TDRD1, A1CF, GNRHR, ATP2B3, CDC42EP2, TSKU, MC1R, ZBTB20, TSR3, IL1RAPL2, MASP2, IRF4, MYOZ2, DNAJA4, PCDHGA8, ADISSP, ABCC8, RRN3P1, SCIN, STEAP4, RB1, SLCO2A1

Decreased expression (99):
CRELD1, SLC16A6, OCLN, CTSV, CHRNB1, H2AC14, NNAT, DNAL4, FBXW4P1, NMUR1, GNRH1, TTLL1, GLRA1, CCL4, TFAP4, EEIG1, TCTA, KIAA0319L, KLK11, TMEM209, EYA3, ANKRD40, SRD5A2, FRMPD1, SIT1,
PRR7, BOLA1, RNF2, TCHH, CLCN5, PMFBP1, ANKRD13C-DT, WASF3, JHY, SLC9A2, IFNA14, TIMP2, SPRY1, CD79B, SCRT1, ANKRD2, RBFOX1, EBF2, SLC25A23, FBXL15, TMEM120B, LOC57399, CYP2U1, NINJ2, ERCC6,
HOXA2, ARG1, FLRT1, HDAC7, PTAFR, DHRS11, NABP2, CELSR2, CDHR2, POM121L2, LTBP2, GPR35, BHMT2, SLC68A1, PLEKHG6, PPARG, COPG2IT1, SPINK2, PBOV1, IFT140, ATAT1, CYP7B1, ACTR8, CRIP1, YPEL1,
LRP5, MYH4, SMR3B, ALDOAP2, LZTR1, CCDC71, SLC16A4, PAK1, CD9, APOBEC3C, PDE7B, MUC2, IBSP, PLCB3, DSCAM, PYGB, HOXA6, FHOD1, EDAR, PKD2L2, FRS3, BTF3P11, CDKN2D, GABRR2

Gene set: levobunolol-3015
